Set: Rat extraocularmuscles 6 months vs 30 months GDS1279 aging:72
Species: Rattus norvegicus
Database: Enrichr library Aging Perturbations from GEO
Study: GDS1279
Set type: genes differentially expressed between older and younger samples
Resource: http://www.ncbi.nlm.nih.gov/geo/

Up-regulated or higher (339):
Abcd3, Acaa2, Acadl, Acadvl, Acly, Aco1, Acsl5, Adcy2, Adh1c, Ago2, Akr1b1, Akr7a3, Alas1, Aldh2, Aldh3a2, Aldoa, Anapc5, Anxa2, Aph1a, Aplp2, Apmap, Apod, Apoe, Aqp1, Atp5f1e,
Atp5if1, Atp5mc1, Atp5po, Atp6v1d, B2m, Bag6, Bsg, C3, Cacna1s, Cacna2d1, Calm2, Calm3, Calr, Camk2b, Canx, Capza2, Cat, Cav1, Cbx1, Cct3, Cd24, Cd82, Cd9, Cds1, Cebpb,
Chrna1, Cidea, Cipc, Cited2, Ckm, Cldn3, Clta, Clu, Cox7a2, Cox7b, Cox8b, Coxfa4, Cpd, Crp, Csde1, Ctsd, Ctse, Cyb5a, Cyb5r3, Cyc1, Cyp27a1, Dbi, Dcaf6, Dcakd, Ddx3x,
Decr1, Des, Dgat1, Dhrs7b, Dnaja1, Dnaja2, Ech1, Echs1, Eci1, Edf1, Eef1a1, Eef2, Eif3d, Eif5, Eno1, Eno3, Epcam, Ezr, Faah, Fabp3, Fabp4, Fabp5, Fasn, Flnc, Fth1,
G0s2, G6pd, Gabarap, Gadd45a, Gapdh, Gdi1, Ginm1, Glul, Gnpat, Gns, Gpx4, Grina, Grpel1, Gsta1, Gstm7, Gstp1, Hadha, HBA1, Hbb-b1, Hdlbp, Hmbs, Hsd11b1, Hsd17b12, Hsd17b4,
Hsp90aa1, Hsp90ab1, Hspa8, Hspb1, Hspd1, Hspe1, Igfbp5, Igfbp6, Insig1, Itgb4, Itm2b, Kcnj11, Klk1, Krt8, Lamtor1, Ldhd, Lgals3, Litaf, Hbbl1, LOC100361879, LOC100363434, Rps24l7, LOC100366233, LOC257642, Micos13,
RT1-T24-4, LOC501503, Scd3, LOC683399, Zfp106, Cox6b1, Rpl23a-ps20, Lpl, Lrrc59, Lyz2, Maoa, Me1, Mfge8, Mfng, Mgll, Mgst1, Mllt10, Mrfap1, Mrpl23, mt-Co2, mt-Cytb, Mt2, Mtdh, Mybpc2, Mybph,
Myh1, Myh2, Myh6, Myh8, Myl6b, Naca, Nckap1, Ndrg2, Ndufa3, Ndufa6, Ndufa9, Ndufab1, Ndufb10, Ndufb2, Ndufb3, Ndufb4, Ndufb8, Ndufb9, Ndufc1, Ndufc2, Ndufs4, Ndufs5, Nedd4, Nexn, Nfix,
Nme2, Nmt1, Nnt, Nphp1, Oas1a, P2ry2, Padi2, Pc, Pcna, Pfkm, Pgam2, Pgm1, Phb2, Pitx3, Plin2, Podn, Polr1d, Polr2f, Pomp, Ppia, Ppp1ca, Ppt1, Prdx2, Prnp, Psap,
Psma2, Psma6, Psmb4, Psmb6, Psmd13, Psme4, Ptgds, Ptma, Pttg1ip, Rab10, Rab6a, Rpl8l1, RGD1562409, Rpl12l2, Cd36l1, Rhob, Rpl10, Rpl10a, Rpl11, Rpl13a, Rpl14, Rpl17, Rpl18, Rpl18a, Rpl22,
Rpl26, Rpl27, Rpl29, Rpl31, Rpl36, Rpl37, Rpl4, Rpl41, Rpl5, Rpn2, Rps11, Rps18, Rps2, Rps21, Rps26, Rps29, Rps4x, Rps5, Rps8, RT1-A2, RT1-CE12, RT1-CE16, RT1-A, Scd, Schip1,
Sdcbp, Sec61b, Sec62, Sem1, Serbp1, Serinc3, Sh3kbp1, Sirt2, Slc20a2, Slc25a1, Slc25a17, Slc25a51, Slc5a6, HIAT1, Smpx, Snrnp70, Sod1, Spint2, Spock2, Sptlc1, Srebf1, Ssr3, St6gal1, Supt7l, Taf10,
Tagln, Taldo1, Tc2n, Tecr, Thrsp, Tkt, Tmbim6, Tmem69, Tmsb4x, Tnni2, Tor1aip1, Tpt1, Trim54, Tspan3, Tspan8, Tuba1a, Tuba1c, Uba52, Ubc, Ucp2, Ucp3, Ugdh, Ugt1a7c, Ugt1a8, Uqcc2,
Uqcr11, Uqcrc2, Urod, Use1, Uso1, Vezf1, Vim, Xylt2, Ybx1, Ybx3, Ywhah, Zfand6, Zfp36l1, Zftraf1, ZH16

Down-regulated or lower (260):
Acat1, Acta1, Actc1, Akap12, Akr1a1, Ampd1, Andpro, Anxa6, Ap2m1, App, Arf1, Arfgap2, Atn1, Atp1b1, Atp2a2, Atp5f1a, Atp5f1d, Atp5mc2, Atp5pb, Atp5pd, Atp5pf, Atp6v0c, Bhlhe41, Bin1, C1qb,
C4b, Calu, Cap2, Capn6, Capns1, Casq1, Ccng1, Cd63, Cd81, Cdc37, Cgref1, Cgrrf1, Chrnb1, Chrne, Ckb, Ckmt2, Cltc, Cmc2, Coa5, Col1a1, Col1a2, Col3a1, Col5a2, Cox4i2, Cox5b,
Cox6a2, Cpq, Crip2, Crtap, Cryab, Csnk2b, Ctsb, Ctsk, Ctsl, Cxcl14, Dab2, Dars1, Dbp, Dcn, Dlat, Dnm1, Dynlrb1, Eef1a2, Eef1g, Efemp1, Egln3, Eif4a2, Fabp6, Fau, Fh,
Fis1, Flot1, Fstl1, Fxyd1, Gabarapl2, Gls, Glud1, Gnai2, Gng5, Got2, Gpt, Gpx3, Grn, Gsto1, Gtf3c1, H1f0, H19, Hadhb, Helz, Higd2a, Hspa1a, Hspb2, Hspb6, Idh2, Ifitm3,
Il33, Inf2, Itgb1, Jtb, Ldha, Ldhb, Lgals1, LOC100362049, Mup4l1, LOC680324, H2az2, Loxl1, Lum, Map1lc3a, Map1lc3b, Map2k2, Mdh1, Mdh2, Mfn2, Mgst3, Mif, Mmp14, Morf4l2, Mpc1, mt-Atp6,
mt-Co1, mt-Co3, mt-Nd1, mt-Nd2, mt-Nd4, mt-Nd5, Myh13, Myh3, Myl1, Myl11, Myl2, Myl9, Myoc, Nbl1, Ndrg4, Ndufa5, Ndufb5, Nek7, Neu2, Nfyc, Notch3, Npy, Nr1d1, Nr1d2, Nsfl1c,
Nucb1, Nudt4, Oaz1, OLR1696, Omd, Oprpn, Pabpc4, Pcolce, Pcsk6, Pdha1, Pdk2, Pdlim3, Pgam1, Pgk1, Pip, Pip4p1, Pitpnb, Pkm, Plau, Plpp3, Ppif, Ppp1cc, Ppp2r5a, Prkaca, Prkar1a,
Psmc3, Psmd2, Psme1, Ptov1, Pvalb, Pxmp2, Pygm, Rab11fip3, Rab3a, Rab5b, Rabac1, Rack1, Ralgds, Rbbp7, Rbck1, Bacc1, Rnase4, Rpl12, Rpl19, Rpl27a, Rpl28, Rpl36al1, Rpl39, Rpl3l, Rpl6,
Rpl7a, Rpl9, Rplp0, Rps16, Rps19, Rps23, Rps27a, Rps3a, Rps7, Rps9, RT1-Cl, RT1-Da, S100a1, Scn1b, Sec31a, Selenow, Serping1, Serpinh1, Slc16a3, Slc25a11, Slc25a3, Slc25a4, Slc28a2, Slc2a4, Slc37a4,
Slc41a3, Slc6a8, Sod3, Sparc, Sparcl1, Spt1, Sqstm1, Stx7, Tcap, Tcta, Tf, Timm23, Timp2, Tmed2, Tmod1, Tmsb10, Tnfrsf1a, Tnks2, Tnnt3, Tnxa-ps1, Tnxb, Tpi1, Tpm1, Trip10, Tuba1b,
Tufm, Txn2, Txnip, Ube2j2, Uqcrfs1, Vamp3, Vdac1, Vegfb, Yif1a, Ywhab
